Organism: Homo sapiens
Source: DSigDB
Evidence: expression signature from Connectivity Map microarrays

Down in MCF7 cells (1006):
ABRAXAS2, ZNF764, ZMIZ1, ZBTB43, ESF1, TAF4, C7orf25, TMF1, CLUHP3, SOCS2, PRKAB1, GTF2H2, H4C14, ZGPAT, ANKRD46, MED13L, BYSL, PPP4R3A, HILPDA, PRPF3, SMAD1, ZNF302, E2F6, TRIM13, ASB6,
GADD45A, OXSM, BRIX1, CEBPZ, TIPARP, PEX13, FANCF, PPAN, CEP76, ZNF195, MRTFB, KANK1, XBP1, SNORA67, IER2, ARID1A, ZFYVE26, PNRC2, TROAP, FKBPL, NPIPB3, SDHAF1, CLP1, WDR37, TBC1D31,
NXT1, FBXO28, COX20, RBM7, KLF6, CCNL1, RAPGEF6, SPDYE2, ZFP36, KRCC1, TSPYL5, FNBP1L, ZBTB5, RIOK2, PEX11B, PIK3R3, RNF4, ZNF43, RND3, SPATA2, ZNF273, ZBED8, TEFM, STC2, ZNF394,
MYC, KDM4B, PLK4, RAD54B, SNORA81, CDCA4, UIMC1, ZNF587, ELF2, DOLK, KLF4, MIS12, METTL18, PEX14, BCL3, ELF1, CTDSP1, SNORD10, RRP8, ZNF22, SETD1B, DLG1, MOB4, KANSL2, FOXK2,
TACC2, TSLIG2, RNF103, ZNF337, CDR2, ANKHD1, SMAD3, SLC25A12, ZNF142, FOXJ3, TRIB3, C2orf42, ERCC6L, BRPF1, CCNE1, CENPN, EFNA1, PTPN3, PRPF39, TMEM11, AVPI1, CTCF, ARIH1, MBD5, ZNF44,
ATF7IP, NOP16, CENPE, CBX4, PHLDA1, ZNF629, GPN2, AUNIP, BTAF1, PAFAH1B1, NACA, TTC4, TFIP11, CTC-338M12.4, RBM12B, PPWD1, NPIPB4, SNORD19B, FEM1C, VPS37C, ZBTB11, RIPK4, LINC00273, GABPB1, TOE1,
PPAN-P2RY11, ZNF277, TRIM33, TRA2A, WDR74, CHD9, KIF18A, KDM3A, MRFAP1L1, ZNF232, FBXL14, CSTF2T, TGIF2, ICE1, GPATCH1, NOAZFP, KIFC1, TMEM243, MAT2A, OVOL2, IST1, RFC4, KATNA1, NFYA, SUPT20H,
SCYL3, HMGXB4, PNRC1, DUSP1, FJX1, LOC100653061, H4C4, TMEM131L, DYRK2, RNF111, EIF4ENIF1, PAIP1, POLR3C, LARP4B, RASGRP1, MIS18BP1, TRIM27, LOC100505991, BARD1, BTG2, FBXL5, PPRC1, PPP1R8, RPL37A, KAZN,
TBP, TTLL4, VAV3, CCNF, MAP3K4, ZNF23, CPTP, NOL8, BAZ2B, TRIB1, IMP3, IPPK, CREBZF, BCL10, SLC25A16, HJURP, H4C2, LEMD3, MIOS, SOX4, SNORD2, TBCC, ALMS1, POGZ, WIPF2,
MSL1, PSMA2, LDLR, ADNP, FBXO42, NRIP1, DCLRE1B, ING3, KMT5B, ZNF562, POM121, H4C1, JARID2, RHOB, OSR2, SETD5, ID3, POLD3, PEX12, RCHY1, CDK13, RNF220, UBE2G1, WDR43, BORA,
MCL1, THUMPD1, TRAF3IP2, MBIP, PPM1D, MTPAP, TBK1, PIK3R1, AKAP9, CAMSAP2, SEC24B, HNRNPA1, SETX, MYB, IRS1, HERPUD1, ANKRD49, MLLT10, NEDD9, LRIF1, ABT1, YTHDF2, CBLL1, TGIF1, DNAAF2,
KLHL20, SNORD45A, SLC35E1, EGR3, RGS16, KBTBD2, FUT9, ING1, PUM2, SNORA4, LRCH3, ABL1, CDKN1B, GTPBP2, MTERF1, CENPI, H4C9, VDR, MED13, RREB1, ZNF331, ZNF267, TNFRSF1A, MAPKAPK5-AS1, UMPS,
ZIC1, URB2, RBM48, CITED2, RIOX1, INTS12, TRAPPC10, FZD2, UBC, GPATCH2, EXO1, ADNP2, APC, ZNF202, CEP350, RYBP, RARA, APPBP2, PER2, ATP5MF-PTCD1, ATP5F1C, KDM2A, DDX31, TCF7L2, SNAPC1,
ZC3H4, ZNF586, CLDN4, HSPA1A, CSTF1, RGPD8, AKAP8, OSER1, PLAGL2, NR2F2, LGR4, WDR5B, SYNJ1, PALB2, BPTF, RGPD3, ZKSCAN5, NFE2L2, WAC, SRSF5, ASXL1, NRF1, SIK3, SIRT1, ZNF7,
EIF4A1, MED17, BAG5, CISH, CEBPG, H4C6, RMI1, ZNF652, LOC100272216, ZNF217, KIAA0485, SFMBT1, PCGF1, MID1IP1, DTWD1, PHLDA3, JADE2, KBTBD4, SCO2, SS18L2, NRBF2, PFKFB3, ZBTB40, ZBTB35, POM121C,
ZNF473, ZNF248, TTK, TOPBP1, CREB1, MIR637, ZFP36L1, SF1, HEXIM1, TMEM177, NSUN3, SFSWAP, NAA16, KMT2A, INAVA, RANBP6, GNL3, SRSF6, NPIPB5, TSC22D1, ETAA1, TNFRSF12A, FICD, ZC3H14, RBBP6,
PPFIA1, TWNK, MKRN2, POGK, BTG1, QRSL1, CLN8, ZNF253, POLR1C, CRKL, ZNF189, TLK2, EIF2AK3, PTRH2, TRPS1, MCM3AP-AS1, PHIP, FZD4, AKIP1, BRAP, EDRF1, CSRNP2, MACIR, NGDN, JRKL,
MROH7-TTC4, PDCD6, BMPR1A, HDHD3, PHF20, VPS37B, SPRED2, GTF2H2B, PPP1R3D, DMTF1, TBCCD1, RRS1, BRD2, ZBED5, SEMA4C, RIF1, ZZZ3, RIOK3, LCMT2, SMAD7, ACKR3, NDC80, ARMCX5, RPL17, SLC25A44,
AP5S1, SNAPC4, PRDX2, VANGL1, PANK2, ARID4B, PUM1, CENPF, GGNBP2, ZNF322, BLCAP, RSRP1, GDF15, UBXN7, MCM10, CDC25A, TSKU, EP300, SNORA48, TUFT1, INTS5, NR2C1, NUP153, MAD2L1BP, PHF3,
PDS5B, SMG8, LOC100630923, ARMCX1, MARCHF7, CGRRF1, RNF25, MIR22HG, ACVR1B, ZNF668, RGS17, RAB11FIP2, CHST15, JUNB, ADO, MAP4K3, ZFAND5, MED18, SAP130, CEBPB, RCL1, FIP1L1, CDYL, TAF1D, PGRMC2,
AMIGO2, FBXO11, DDIT4, LOC101060181, H4C3, BRD8, E2F3, E4F1, PGS1, NUDT4, ZKSCAN4, TOPORS, HNRNPD, RGPD5, RBM25, ZSCAN9, ZNF410, TAF5, ZBTB1, RPP38, ALKBH1, SNORD45C, FBXO34, USPL1, MUS81,
FASTKD3, CBFA2T3, RGPD4, SHOC2, CROCCP2, CHSY1, ARHGAP32, MAU2, ZCCHC8, NUDT4B, JUN, KNOP1, ANKRD12, PHF21A, DIDO1, RESF1, SNORD58A, BCAR3, HNRNPDL, DTL, KHDC4, JUND, ZNF45, VEZF1, ATG101,
RGPD6, RNFT1, FAM193A, RPL17-C18orf32, RNF113A, SLC25A36, KIF18B, FOXA1, MED8, OBI1, PCF11, B3GNT2, ASB7, TAF9, RNF146, PARP2, OSBPL11, HES1, CNOT4, SLC19A2, H4C15, ZNF587B, SNORD45B, IFRD1, H4C16,
MAVS, LIN37, UBAP1, HSPE1-MOB4, NCOA3, DKFZP586I1420, MRPS31, RAPGEF2, AHCTF1, TANC2, TTF1, GRHL2, TFAP2A, MEPCE, BCOR, CDC7, NET1, MCM9, MDN1, IER5, ZBTB10, BTN2A1, RLF, GTF2IRD1, RPL23,
DNMBP, NFKBIA, ZNF518A, TSC22D2, ZHX2, GOLPH3, PUS3, ZNF500, NOC3L, UBL4A, SRSF7, ZNF165, PRDM2, CCNA2, ZNF239, RBM4, MSX2, SNORA63, ZNF3, PLEKHF2, NUAK1, DPF2, IGF1R, TSEN2, ZNF623,
ZNF672, NKRF, PSRC1, CDC42SE1, CDV3, ZNHIT6, ASF1A, NACC2, ZNF107, RFX7, RABGGTB, RSRC2, TASOR2, AMOTL2, TMEM39A, EPHB3, RBM4B, POLR3B, ATXN7, EXOSC4, NOP2, ZNF143, KRIT1, TUBGCP3, ZNF26,
EIF3M, RNF139, ZNF85, RAP2B, POLQ, ZNF14, YTHDF1, MTERF3, HNRNPL, CLK1, EFNB2, ARHGAP29, TBC1D3P1-DHX40P1, TMEM186, ZNF430, JMJD1C, BRINP3, KAT7, NPIPB11, GABPB1-IT1, REV1, CEP170, H4C11, SERTAD2, UTP3,
CYBC1, H4C13, HSPA1B, VEGFA, WEE1, UTP25, SLF2, COA7, TRAF4, PCBP2, SPEN, CCNT2, ATXN7L3B, SMAD4, DYRK1A, RSF1, NIF3L1, TFAP2C, KAT6B, ZCCHC2, CHD1, TLE1, RPUSD2, BRWD1, MIR1248,
ZFP64, GPATCH8, GUSBP9, PATZ1, ENTPD1-AS1, BICD1, MTF2, MSL2, TXNIP, GUSBP3, BHLHE40, AMD1, SLC35F6, LIPT1, PTPMT1, ZDHHC17, SENP5, ARID4A, STAM, UTP14C, ARHGAP12, MGA, BANP, RPL10, KLHL9,
ZNF274, BNIP2, DDX28, DUSP11, RPP14, MIR22, SS18L1, EEIG1, BRCA2, PIAS1, DNAJB9, ARF6, TSSK2, YRDC, QTRT2, H4C5, SGMS1, CENPC, CALHM2, GTF2E1, ZCCHC10, ZNF174, SIAH1, N4BP1, INTS6,
TRAF5, ATG14, CAMSAP1, NCALD, PIGC, CFDP1, TOB1, PLK2, THAP11, N4BP2L2, LOC613037, TUT7, JMJD6, SNW1, FZD5, CLK4, ZNF8, C3orf52, CCNE2, DET1, MRM3, MAP3K9, ZNF451, BOLA1, ZNF443,
HINFP, SART3, NUP62, FAM222B, HSPBAP1, ZNF84, NAT1, ZBTB24, NT5C1B-RDH14, CNOT8, NAA38, ASPM, FBXW11, RBM5, PPP1R10, NAA40, SNORA70, RAB9A, NCK1, KIF2A, BAMBI, MRPS30, WDFY3, FNIP1, KDM5B,
CNOT2, MAK16, SLC61A1, SON, TGS1, CPSF7, LOC100506639, FEM1B, ZSCAN16, ZNF140, SNRK, APBB2, ZMYM1, ELF3, SUV39H1, ING2, GOLGA4, PRPF38B, PEX11A, ZFP36L2, ANKRD11, KIAA0232, KLF10, RBM34, MGAT2,
GATA6, TPTE, RNF138, DHX32, SIAH2, GIGYF2, ACBD3, NFIL3, ZNF544, GADD45B, CYREN, PGAP1, TRIM32, SALL2, RDH14, SLBP, SNORA21, ISG20L2, AKAP13, MIR1257, TIMM9, RWDD2A, OFD1, RFWD3, NUAK2,
FBXO5, SOS2, STK17A, MAGI1, RAP1GAP2, BRF2, ZNF263, CASP8AP2, CHD7, ZNF266, CDK7, ZNF281, RSBN1, BLM, CREBBP, ARID5B, TLK1, PIAS4, ZNF839, SPATA2L, IER3, TYW2, POP7, SERTAD3, ZMYM2,
AURKA, SNORD58B, ANKHD1-EIF4EBP3, TENT4A, CENPA, TRIM52, ATF4, STRN3, STARD13, MLH3, PIKFYVE, CEBPD, GATA2, PPP1R12A, ZBTB3, MED7, GEMIN4, CCNG2, INSIG1, SNRNP35, MIEF1, PRKRIP1, MEIS1, ARHGEF7, RNF38,
ZNF12, MROH7, RBM39, NPAT, USP32P2, PUS1, MOAP1, IRX5, PNISR, SOS1, MED23, SCAF8, NUFIP1, NIPBL, ARHGEF2, REV3L, GATA3, MAPK6, DAPK3, ESS2, HOXC6, RCOR1, UVRAG, DR1, STIL,
PDGFA, MOCS3, ZNF184, H4C8, USP1, PRDM4, CDKN2AIP, SLC38A2, TBX2, PTCD1, TAF7, ORC5, ZNF200, RNF34, ANKRD17, AGFG1, DLC1, TOB2, POLG2, WAPL, LUC7L3, ARL4A, SETD2, MBD4, LINC00921,
UGCG, NELFA, COIL, EIF5, CDK17, RAB20, CDK8, GCC1, E2F8, ZNF146, DKK1, RBM15, PRR15L, HSF2, FERRY3, TOGARAM1, UNC50, ZMYND8, USP6, HOXA5, TBPL1, TBC1D30, BRD1, VCPKMT, DOP1A,
DUSP4, MPHOSPH10, DNAJB1, MIR943, ERF, PELO, CDT1, MEF2A, FADD, GIN1, EFNA4, EIF4A2, HAUS3, SNORD58C, ID2, SPATA7, ASTE1, H4C12, ZSCAN32, PHLPP2, KIN, CCDC59, GEMIN6, PLEKHA5, UBE3A,
FNBP4, ID1, MYNN, PRP4K, DBF4, NDEL1

Up in MCF7 cells (40):
ACTA2, ACTG2, ALDH1A3, ANXA1, BBLN, CD320, CD59, CGA, COTL1, CXCR4, DCAF10, FLNA, GAA, GAL, GMDS, GOLM1, HTRA1, IDH2, JUP, KRT13, KRT17, KRT7, LOXL2, MSMB, OBSL1,
OGDH, OLFML3, PCSK1N, RGCC, S100A8, SAT1, SERPINA3, SIGMAR1, SLC6A8, SPINK4, TAGLN, TCEA2, TFPI2, TGM2, ULBP2

Down in PC3 cells (1023):
RFC3, ZNF26, ID2, ATG14, ZBTB10, USP1, RNF19B, PSRC1, H4C3, LIF, RBM15, MAP3K9, FBXO34, TRIM26, PATZ1, INTS5, ZNF512B, GIN1, ZNF266, BTBD3, RSBN1, BTAF1, FBXL12, C11orf68, METTL13,
TLK2, WEE1, CLPX, CXCL1, CHERP, NBPF8, HOXA10, ZNF281, FOXJ3, NBPF9, LIPT1, PHLPP2, POLR3C, HOXA11, PTPMT1, FRAT2, RCL1, GTF3C4, MROH7, URB2, CDC6, ARID5B, MAU2, ZNF44, ARL4A,
UTP25, GLS, ASF1A, KLHL21, NFYB, WIPF2, FZD5, DCP1A, CCNG2, XKR8, PPM1D, PPAN-P2RY11, TBC1D8, LINC00921, RIOK2, CAMSAP1, E2F8, FAM193A, MED4, LPAR1, PRRG1, MAP3K4, TRIM38, CDCA4, GSPT2,
SMURF1, HSPA1A, NOAZFP, COIL, MSANTD2, KANK1, ZNF814, GPR87, ZNF7, TNFAIP1, ADO, FBXO5, SIRT1, NUP62, MED23, KDM3A, JMJD6, RAD17, SIRT7, ZCCHC8, TAF4, HSPBAP1, NFKBIA, ZNF124, TOB1,
SWAP70, ZNF473, PDS5B, ZNF248, MUL1, SPRY4, TROAP, TTK, ARHGEF3, AP1G1, ALKBH1, GEM, SNORA67, STK10, ZBTB40, HSF2, HOXA5, ZNF112, SMAD4, TRIB1, RNF139, KBTBD4, JAG1, KRCC1, NUDT4,
EPHB3, TIAM1, DYRK1A, KDM4B, NACA, WDR44, NFIL3, NDEL1, STK24, CCNA2, ZFC3H1, BTN2A1, TSC22D2, CD58, SCO2, SNW1, STX3, SCHIP1, FBXO42, ZBTB5, ACBD3, SIX2, RAB20, SETDB1, MRTFB,
BHLHE41, STK17A, CCNT2, SIK3, RBM4B, SENP2, HOXA9, WDR47, TEX10, FASTKD3, ZNF587, LGR4, ZFYVE26, ICE1, KLHL9, ARL4C, NFE2L2, TNFAIP8, TRIM32, CRTC3, ARHGEF7, NT5C1B-RDH14, RABGGTB, PANK3, SGK1,
ZNF443, KAT6A, BAMBI, DNA2, GADD45B, PHC2, AKAP10, PIGC, ID2B, TBX3, YRDC, CDYL, MARK3, BANP, MTCL1, RPS6KA5, H4C1, HOXA10-HOXA9, SCAF8, ING2, SRSF1, TDG, SRSF7, STC2, NUP153,
PPP1R3D, ALAS1, STRN3, DUSP5, ATXN7, SCYL3, KIAA0232, TBPL1, RGL1, PLK2, TYW2, NBPF1, JUN, TIMM22, FZD8, TGIF1, OXSM, TBP, PRR3, ANKRD46, ARMC7, H4C13, ZZZ3, ARIH1, BPTF,
ZNF638, ZNF638-IT1, WDR43, TASP1, RNF113A, ZNF202, MRM3, NGDN, NCOA6, FOSL1, APPBP2, MIR22HG, ZKSCAN5, ZNF419, SPRY1, RBM5, ZNF654, EP300, STAM, LOC100630923, BYSL, CLDN4, KBTBD2, HEXIM1, PRDM10, NR3C1,
CCDC51, ZNF468, MAD2L1BP, MYC, CDK8, RNF111, TBCC, PER2, MORC3, GPR37, MCL1, LOC101060181, E2F3, ANKRD17, TASOR2, CHSY1, ANKHD1-EIF4EBP3, ZNF195, TBK1, MPHOSPH8, UVRAG, DUSP11, RND3, GNE, RBM7,
HES1, RNF14, METTL18, CLP1, JMJD1C, RAB11FIP1, SS18L1, TLE1, RPP14, MED17, PRUNE1, IFIT1, GOLPH3L, ORC2, CHST15, ZNF329, ZNF263, C1orf216, KIF2A, ATF7IP, POP7, EIF5, EFNA4, TUBD1, HAS2,
JRK, CEP72, ASXL1, DLC1, PCGF1, ZNF22, NAP1L3, ZNF318, PHLPP1, MEF2A, G0S2, GPATCH1, NEIL3, CDC42SE1, PDCD6, TAF5, CEP192, VCPKMT, PPARG, GGNBP2, SETX, ZNF143, AREG, SYBU, PIK3R3,
ZCCHC2, EDRF1, NCOA3, TRAM2, ABRAXAS2, PUM2, TRIM13, RIOX1, CCNE1, ISG20L2, RNF103, PAXBP1, ZNF264, PRP4K, TBCCD1, TRIM24, PTCD1, TMEM70, WT1, ETS2, SRC, AHR, TRIM16, INTS6, SON,
TMPO, RSRC2, NCBP3, USPL1, TFAP2A, OBI1, SH3BP4, ATXN7L3B, RPL37A, KIN, TRIM68, PARD3, CITED2, UTP14C, SUSD6, ZC3H14, ZFP36L2, VDR, CNOT4, REV1, ZNF148, PLEKHA5, ASXL2, RBBP6, ZNF432,
BAG2, TTC4, NRIP1, MSL2, ZMYM2, HERPUD1, MED6, KAT6B, MEPCE, VPS37B, MAFG, TSTD2, PUS3, VEGFA, UMPS, VEGFC, MIEF1, SNRK, RPS6KC1, DUSP6, ZNF184, NBPF15, ESS2, UTP3, NBPF10,
RALGAPA1, BAZ2B, ZNF134, NEDD9, BAG5, H4C2, UBC, PRKRIP1, IRS2, RAB9A, BCL7A, HIVEP2, MAPK6, CDC25A, TERF2, CEBPD, SAMD4A, FZD6, GOLGA5, RGPD6, INSIG1, ATP5MF-PTCD1, XPC, SOX13, TANK,
C2orf42, DNAJB1, DTL, BAG3, MAT2A, TAF1D, SNORD45A, CREB1, ANKHD1, MTF2, COA7, GRAMD1B, CEP57, TSSK2, TMEM168, SRPK2, BRD2, NBPF7P, SMAD1, ZBTB35, CAPRIN2, PPM1B, DUSP4, TAF7, AXIN1,
BRD8, TCF7L2, LRIF1, GADD45A, KANSL2, SETD1B, SRSF4, SIAH1, EXO1, TRAPPC2, MOAP1, AKAP8, IFRD1, ATG101, TFAP2C, SNORA70, ZC2HC1A, HAUS3, HMGXB4, NUMB, WDR37, KMT2A, KLF10, RNF24, CELF1,
CNOT8, DUSP1, ZFP64, KLHL18, GPATCH8, GEMIN2, CDK17, C2CD2, SEMA4C, H4C5, TENT4A, PHLDA1, ZNF324, ZBTB1, BHLHE40, IP6K1, RPP38, NET1, PUM1, HMGA2, ZFP36L1, POLG2, FICD, KLF4, RYBP,
INAVA, CCN1, MROH7-TTC4, ZNF189, RAD54B, CDR2, JRKL, GLI3, INTS15, NPAT, CHD9, SETD5, NKRF, ADM, WDR5B, F2RL1, KCTD2, PDP1, ZNF14, GABPB1, ARF6, MAFF, ZNF146, GOLPH3, RNF4,
KDM5B, FBXL14, PUDP, NR3C2, ACVR1B, SOX9, NUP42, SPEN, AVL9, RNF38, ZNF804A, RNF138, ZNF3, TOB2, TRIB3, NCOA1, SEC24B, PRPF39, NDST2, SNX11, INTS7, DBF4, ZCCHC10, HOXC6, SHB,
PIAS1, ZNF277, PNRC2, RANBP6, TRIM33, TFIP11, RRS1, H4C12, RREB1, ID1, HBEGF, DKK1, NAV2, TMOD1, SNORD10, GJB3, PLEKHF2, POLR1C, XBP1, VPS37C, TOPBP1, MED7, MAP4K3, RBM25, DR1,
OSBP, ZNF365, MET, SLC61A1, EXPH5, MKNK1, DNMBP, TEFM, CHD1, BCAR3, GTF2E1, CDC42EP2, DPF2, RPUSD2, COX20, PFKFB3, IP6K2, UBE2G1, NAT1, TTC17, AUNIP, LOC100506403, EFNA1, CDC42EP3, PRDM2,
DDIT3, CLDND1, AKAP17A, MRFAP1L1, FOXC1, TOGARAM1, NELFA, NAA40, MGA, SOS1, PHF20, RHOB, OVOL2, HJURP, TACC2, HSPA1B, FASTKD5, EFNB2, FNBP4, CCDC59, TLK1, NDC80, DIDO1, SQLE, CEBPB,
TGDS, TMEM186, YTHDF1, SNAI2, BLM, CTC-338M12.4, BCOR, LARP6, MTERF3, SNORA48, CHIC2, EXOG, ZC3H4, ZNF696, NBPF12, RAP2B, SLC19A2, NXT1, MSH6, FIP1L1, UBE2O, IRS1, ADNP2, IST1, TSC22D1,
SERTAD2, CDC7, WDR26, SGMS1, ACVR2A, LDLR, DNAAF2, PLCL2, CROCCP2, BRF2, TSPYL5, PDHX, ARID1A, ENC1, C10orf88, TIMM9, RLF, SPATA2, NBEA, ARID4A, THAP11, THAP10, WDR74, IQCJ-SCHIP1, ZSCAN16,
SHLD2, RGPD5, EED, EIF4A1, SFSWAP, ACAD8, DNAJB4, STIL, CRKL, PRKAB1, CCNE2, KIF15, THUMPD1, ZNF239, MKRN2, ANKS1A, PLK4, ZNF410, KLHL26, SLC30A1, ZNF587B, CCN2, AHCTF1, CDKN1B, SMAD3,
ADNP, CGRRF1, LOC100505991, PAFAH1B1, NR2F2, RAD9A, H4C8, CTCF, RDH14, IGF2BP3, SUPT20H, MIS12, SEL1L2, SLC38A2, TAF5L, ERCC6L, SYNJ2, SMG8, PPP1R8, ARID4B, NIPBL, PLAGL2, ST3GAL1, IL1B, RERE,
FADD, FEM1B, NKAPD1, SNORD45B, ZMIZ1, CLK2, ZNF292, MIOS, KIF18B, INTS12, PKNOX1, ID3, IER2, TXNIP, TMEM39A, H4C16, MAP3K14, ZNF211, ITSN2, CAMSAP2, HNRNPA1, NACC2, ZNF250, MARCHF7, BACH1,
ADRB2, TRIB2, ABT1, ZNF430, DMTF1, CDK13, E2F5, GEMIN4, MAVS, KMT5B, DNAJB9, NAA16, SOS2, CBLB, DVL3, MRPS30, HMGCR, PPAN, TTI2, H4C6, GCLC, ADAMTS1, SLC25A12, N4BP1, FOXD1,
MRPS31, FOXA2, LOC100506639, UBAP1, FOXO3, RBM39, ZNF45, MEIS2, CCP110, NEK2, H4C4, SOCS5, BTN2A2, ARHGAP29, GTF2H2, PALB2, RGPD4, MIR22, BNIP1, CASD1, BRPF1, RMI1, BRIX1, CREBZF, PURA,
MACIR, SPRED2, ELF1, H4C11, GCC1, TWNK, MPHOSPH10, SLK, OSER1, TIPARP, TUBGCP3, MCM10, RGS2, ZBTB11, HEY1, VRK3, IER3, AKAP9, SART3, BTG1, RRP8, PNN, CEBPZ, FBXO28, NCOA2,
SAP130, SAXO6, MAPKAPK5-AS1, LRCH3, PAXIP1, BCL10, ZNF212, SETD2, EIF4ENIF1, CNOT2, KHNYN, CPSF7, N4BP2L2, RNF8, WAPL, MGAT2, FJX1, NUFIP1, AMIGO2, E2F6, PHF3, ZNF175, ZNF12, UBXN7, DAB2,
AMOTL2, NOP16, SLBP, ABL1, H4C9, RGPD3, CENPC, HILPDA, TBC1D31, MFAP1, DYRK2, ZC3H13, GMNN, CLK4, MIR943, CREBBP, COQ10B, OFD1, NBPF14, PELO, S100PBP, KRIT1, MIR1257, FAM13A, CSRNP2,
RAD1, ZNF24, DDIT4, HSPE1-MOB4, RIPK4, MED13, KDM2A, ZFTA, CDC42EP4, NCK1, RPL10, ZNF451, SPRY2, CDCA8, PPP1R10, MAML1, UIMC1, MRPL46, NRF1, KHDC4, GIGYF2, FZD4, CCNL1, KATNA1, ZNF623,
FBXL5, KAT7, CYREN, POLD3, APC, AMD1, SETD4, GTF2B, PEX11B, LEMD3, PARP2, CHD8, CASP8AP2, BCL6, ZNF217, PIAS4, ZMYM1, NUAK1, CASP3, CEP76, ATF4, GRHL2, ANAPC10, SUV39H1, TRIM27,
H4C14, WAC, BMPR1A, RCHY1, RCOR1, KLF6, MECOM, YTHDF2, IMP3, RGPD8, SOX4, ING3, TENT5A, CSTF1, KIF11, RUNX1, MOB4, ZBED8, ZNF586, ARGLU1, PCBP2, ZNF274, ZNF200, GATA3, ZBTB24,
URGCP, MNT, ANKRD49, KLF11, CDKN2AIP, JARID2, AURKA, TTLL4, NUP98, EGLN1, NRBF2, CSNK1D, ZBED5, ELF2, CSTF3, NFYA, ZFAND5, INPP1, KLF5, ANKRD12, LARP4B, NBPF11, RPL28, DDX3X, MED8,
AAR2, JADE1, PTGER4, LCMT2, TWIST1, CDK7, ZNF672, MBD4, ING1, DDX18, GBX2, TTF1, H4C15, RAPGEF2, SIAH2, TJAP1, TUFT1, MIR196B, WWTR1, SNX4, BORA, ZMYND8, KLHL20, MID1IP1, RNF34,
PRDM4, ZFHX4, PTRH2, OSBPL11, UGCG, CSNK2A1, TNFRSF1A, SNORD45C, PPP1R15A, WDCP, TUT7, RIF1, CSTF2T, ATP6V0A2, SYNJ1, NR2C1, IER5, EIF2AK3, CEP350, COX10, CYTH2, FBXO38

Up in PC3 cells (5):
CERS4, IGFBP5, IL6ST, KLK6, KRT6A

Compound: doxorubicin
